Organism: Rattus norvegicus
Source: Enrichr library DrugMatrix
Set type: genes differentially expressed in rat or human cells and tissues after a compound
Resource: https://ntp.niehs.nih.gov/drugmatrix/

Up-regulated or higher (275):
Abcb6, Abcc3, Abcf1, Abi3bp, Acaa2, Acad8, Acadl, Acads, Acadvl, Acox1, Acsl1, Actn2, Adh1c, Adprhl1, Ahdc1, Alas1, Ankmy2, Anp32e, Anxa1, Anxa2, Aoc3, Ap2m1, Apoe, Araf, Arid2,
Arrdc2, Asb8, Atp1b1, Atp5po, Bag3, Baiap2, Bhlhe41, Bmpr2, Bst1, Btbd1, C19h1orf198, C1qb, C1qbp, C1qc, Calm2, Canx, Casq2, Cblb, Ccng1, Cd36, Cd63, Cebpd, Clic5, Cope, Cops4,
Coq3, Coq7, Cox18, Cox5a, Cox6a2, Cpt2, Cryab, Crym, Csde1, Cspg4, Csrp3, Ctbs, Ctsl, Cyb561, Cycs, Cyp4b1, Dab2ip, Dcn, Dcxr, Ddc, Decr1, Dgat2, Dhrs7c, Dlat, Dlc1,
Dsp, Dus1l, Ece1, Eif4a1, Eif4ebp1, Eif5, Eif5b-ps1, Emc3, Enc1, Ephx1, Ephx2, Eps8, Ezr, Fam107a, Fam76a, Fgf9, Fgl2, Fh, Fhl1, Fkbp5, Fmc1, Fth1, Fxyd2, Gadd45a, Gclm,
Gda, Gdi2, Glod5, Glul, Gpcpd1, Gpihbp1, Gpx3, Grpel1, Gstp1, Hadhb, Hbp1, Hddc2, Herpud1, Hipk1, Hnrnpm, Hprt1, Hrc, Hrg, Hspb6, Id1, Idh3g, Ifngr1, Inhbe, Itga7, Itpa,
Ivns1abp, Jade1, Jam2, Kcnt1, Klf9, Kmt2b, Laptm4b, Ldb3, Ldhal1, Ldhb, Lgals3, Lmcd1, LOC100125365, LOC120101643, Lrg1, Lrpprc, Lyve1, Lzts2, Map2k1, Mcrip2, Med1, Med25, Mfn2, Mgp, Mmp14,
Msl2, Mtarc2, Mypn, Ndufa10l1, Ndufb10, Nedd4, Nedd8, Nek7, Nfib, Nipsnap1, Nlgn2, Nnt, Npm1, Nptxr, Npy, Nr1d2, Nt5e, Obscn, Pcca, Pdk4, Pdlim1, Pdlim3, Pdlim4, Pdp1, Pdpk1,
Pecam1, Penk, Per1, Pfkm, Pik3ip1, Plec, Pnpla2, Pnrc2, Pola2, Ppfibp1, Ppif, Ppm1a, Ppp1cb, Ppp1cc, Ppp1r18, Ppp2ca, Ppp3r1, Prdx2, Prodh1, Psmb7, Psmc1, Psmc5, Psmd12, Psmd2, Psmd4,
Ptgr1, Rab11fip5, Ramp2, Rapgef5, Rbm10, Resf1, Retsat, RGD1564906, Rheb, Rpl10, Rpl12, Rps10, Rps17, Rps19, Rps3a, Rps6, Rps8, Rtl8a, Rtn4, S100a9, Scn7a, Sec31a, Sert1, Sesn1, Slain2,
Slc16a1, Slc25a3, Slc25a30, Slc25a4, Slc3a2, Slc4a1ap, Slc4a3, Slc7a6, Sln, Smad5, Snx33, Sod1, Sorbs1, Xdh, Sox18, Spsb1, Sptbn1, Srsf11, Stat3, Sult1a1, Tacr1, Tarbp2, Tbce, Tcp1, Tcp11l2,
Thbs4, Tle5, Tmed2, Tmed7, Tmed9, Tnni3, Tnrc6a, Tns1, Tob2, Tpd52l1, Trim72, Trnt1, Tsc22d3, Txnip, Ube2b, Uqcrc2, Urod, Usp2, Vegfb, Vezf1, Vim, Vps25, Wbp1l, Wbp2, Zfp36l2

Down-regulated or lower (325):
Abra, Acat1, Acot13, Acta1, Acta2, Actr10, Adamts1, Afg3l2, Akt2, Alas2, Aldh6a1, Alkbh3, Amfr, Anapc5, Ap1s2, Apln, Apoo, Arhgap18, Arl6ip5, Atf3, Atp1b3, Atp5f1a, Atp5f1c, Atp5f1d, Atp5mc1,
Atp5mc3, Atp5mf, Atp6v1c1, Babam2, Bag1, Bmal1, Bola3, Btg2, Bud31, C13h1orf115, C18h18orf32, Capg, Card19, Cav1, Cavin1, Cavin3, Ccn2, Ccnd2, Cd74, Cdc5l, Cdkn1a, Cep19, Chmp5, Chordc1, Chpt1,
Churc1, Ciao2b, Cisd1, Cited4, Ckm, Clta, Col5a1, Col5a3, Col6a1, Col6a3, Cops9, Coq10a, Cox10, Csrp1, Cul3, Cxxc5, Depp1, Dmac1, Dnaaf9, Dnpep, Doc2g, Dram2, Dstn, Dyrk2, Eef1b2,
Eef1g, Eef2, Egln3, Ehd2, Eif2s2, Eif4e2, Eln, Emc2, Emcn, Esd, Etfb, Fabp4, Fads3, Fam111a, Fam120a, Fam162a, Fblim1, Fermt2, Fhl2, Fitm1, Fos, G0s2, Gabarap, Gask1b, Gbe1,
Gja1, Gtf2h5, Guk1, Hacd1, Hadh, Hccs, Hcfc1r1, Hddc3, Hdip1, Hhatl, Hibadh, Hikeshi, Hk1, Hmgb1, Hsbp1, Hspa5, Hspb8, Hspe1, Hypk, Ibsp, Idh3a, Ier2, Igfbp5, Igfbp6, Inha,
Inpp5a, Irf7, Jun, Kcna2, Kgd4, Klf4, Krcc1, Lama4, Lamb1, Ldaf1, Ldha, Lgals1, Lix1l, Lmod2, LOC100910973, LOC685548, LOC690109, Loxl1, Lrrc4b, Ltap1, Ltbp4, Macrod1, Marcks, Marcksl1, Mavs,
Mdh2, Mef2a, Micos10, Miga2, Mlip, Mmp15, Mpc1, Mrpl16, Mrpl17, Mrpl27, Mrpl3, Mrpl41, Mrpl45, Mrpl53, Mrps12, Mrps14, Mrps16, Mrps18a, Mrps28, Mrps33, Mrps35, Mtss1, Mtx2, Myadm, Mybpc3,
Myl3, Nap1l4, Napa, Ndufa5, Ndufb5, Ndufb7, Ndufb8, Ndufs2, Ndufs6, Ndufs7, Nexn, Nid2, Nme2, Nop10, Nptn, Nrep, Nudt3, Nudt4, Pabir1, Pacc1, Pacsin2, Park7, Pcbp1, Pcsk6, Pdcd6,
Pde4dip, Pdk1, Pecr, Pfdn1, Pgam1, Phlda1, Phldb1, Pitpnb, Pkdcc, Pkig, Pklr, Pln, Plpp7, Plxnd1, Pmm2, Pmp22, Pmvk, Pole4, Ppp1r14c, Ppp2cb, Prp2, Prph, Prr13, Psme1, Psme2,
Ptgfrn, Ptpn11, Pts, Pxdn, Pxmp2, Qki, Rab3a, Rab5if, Raly, Ran, Rarres2, Rbbp7, Retreg1, Rgs5, Rhoc, Rhot1, Rnpep, Rpl23, Rpl32, Rpl35a, Rpl39, Rpl6, Rps11, Rps20, Rpsa,
Rrad, RT1-Da, S100a16, Sctr, Sdhb, Sdhd, Selenof, Selenoh, Selenow, Septin2, Serpinh1, Sh3bgr, Slc12a7, Slc35f5, Slc38a2, Slco2b1, Smim7, Snn, Snrnp27, Snw1, Sparc, Sparcl1, Spink8, Ss18, St3gal6,
Stmn1, Sub1, Sumo3, Swi5, Sypl1, Tagln2, Tbca, Tceal8, Tfb2m, Tfrc, Tigar, Timm10, Timm17a, Timm21, Tjap1, Tmem126a, Tmem147, Tmem204, Tmem256, Tmem38a, Tnfsf12, Tomm20, Tpm1, Tpm4, Tppp3,
Tpt1, Tspan3, Tubb4b, Tubb5, Txn1, Uba3, Ube2g1, Ubxn6, Ugp2, Uqcrh, Usp28, Vdac2, Vdac3, Vegfa, Wdr1, Wdr83os, Wls, Wsb2, Ybx1, Ybx3, Ywhah, Zc3h15-ps3, Zfand6, Zfp330, Zfp638

Set: Myrtecaine-140 mg/kg in Corn Oil-Rat-Heart-5d
